Gene list: CPC006 LOVO 6H-mln4924-11.1
Species: Homo sapiens
Database: Enrichr library LINCS L1000 Chem Pert
Set type: genes differentially expressed after treatment with a drug or compound
Resource: https://clue.io/

Up-regulated or higher (133):
- ALDOB (aldolase, fructose-bisphosphate B)
- EAF2 (ELL associated factor 2)
- CAPZA2 (capping actin protein of muscle Z-line subunit alpha 2)
- JMJD7 (jumonji domain containing 7)
- CARD10 (caspase recruitment domain family member 10)
- ACAA2 (acetyl-CoA acyltransferase 2)
- DSP (desmoplakin)
- CDH15 (cadherin 15)
- B3GALT1 (beta-1,3-galactosyltransferase 1)
- APOE (apolipoprotein E)
- TOMM70 (translocase of outer mitochondrial membrane 70)
- DDX28 (DEAD-box helicase 28)
- SEC22B (SEC22 homolog B, vesicle trafficking protein)
- ABCA1 (ATP binding cassette subfamily A member 1)
- PROS1 (protein S)
- ASB4 (ankyrin repeat and SOCS box containing 4)
- SH3BP5 (SH3 domain binding protein 5)
- METTL4 (methyltransferase 4, N6-adenosine)
- AMZ2 (archaelysin family metallopeptidase 2)
- RBM15B (RNA binding motif protein 15B)
- RPAP1 (RNA polymerase II associated protein 1)
- ATP6V1E1 (ATPase H+ transporting V1 subunit E1)
- MYLK (myosin light chain kinase)
- NOS3 (nitric oxide synthase 3)
- NOC2L (NOC2 like nucleolar associated transcriptional repressor)
- FAM131B (family with sequence similarity 131 member B)
- CDKN2D (cyclin dependent kinase inhibitor 2D)
- ITGA2B (integrin subunit alpha 2b)
- HNRNPH2 (heterogeneous nuclear ribonucleoprotein H2)
- HLF (HLF transcription factor, PAR bZIP family member)
- BAP1 (BRCA1 associated deubiquitinase 1)
- PRPF18 (pre-mRNA processing factor 18)
- WASHC3 (WASH complex subunit 3)
- PHGDH (phosphoglycerate dehydrogenase)
- LOXL1 (lysyl oxidase like 1)
- KCND3 (potassium voltage-gated channel subfamily D member 3)
- CHD3 (chromodomain helicase DNA binding protein 3)
- HEBP1 (heme binding protein 1)
- DNAI2 (dynein axonemal intermediate chain 2)
- CABP5 (calcium binding protein 5)
- GABRR2 (gamma-aminobutyric acid type A receptor subunit rho2)
- ESR1 (estrogen receptor 1)
- CEP72 (centrosomal protein 72)
- LOC100170939
- ELK4 (ETS transcription factor ELK4)
- KHDRBS3 (KH RNA binding domain containing, signal transduction associated 3)
- EP300 (EP300 lysine acetyltransferase)
- CHN2 (chimerin 2)
- CD84 (CD84 molecule)
- DNTTIP2 (deoxynucleotidyltransferase terminal interacting protein 2)
- ARPC2 (actin related protein 2/3 complex subunit 2)
- MLLT10 (MLLT10 histone lysine methyltransferase DOT1L cofactor)
- DICER1 (dicer 1, ribonuclease III)
- FLJ42627 (uncharacterized LOC645644)
- ANKRA2 (ankyrin repeat family A member 2)
- AOX1 (aldehyde oxidase 1)
- CEP97 (centrosomal protein 97)
- ITGA5 (integrin subunit alpha 5)
- ABAT (4-aminobutyrate aminotransferase)
- ADGRE5 (adhesion G protein-coupled receptor E5)
- MYO1F (myosin IF)
- PLS1 (plastin 1)
- BHMT2 (betaine--homocysteine S-methyltransferase 2)
- ERGIC3 (ERGIC and golgi 3)
- AKAP9 (A-kinase anchoring protein 9)
- AASS (aminoadipate-semialdehyde synthase)
- RNF167 (ring finger protein 167)
- APEH (acylaminoacyl-peptide hydrolase)
- ADCY2 (adenylate cyclase 2)
- MVB12B (multivesicular body subunit 12B)
- SPDL1 (spindle apparatus coiled-coil protein 1)
- FAM149B1 (family with sequence similarity 149 member B1)
- PKLR (pyruvate kinase L/R)
- REX1BD (required for excision 1-B domain containing)
- CTNS (cystinosin, lysosomal cystine transporter)
- ATP1B1 (ATPase Na+/K+ transporting subunit beta 1)
- MAU2 (MAU2 sister chromatid cohesion factor)
- CHMP1B (charged multivesicular body protein 1B)
- ADH5 (alcohol dehydrogenase 5 (class III), chi polypeptide)
- TSPAN3 (tetraspanin 3)
- UBQLN2 (ubiquilin 2)
- CLDN7 (claudin 7)
- KAT7 (lysine acetyltransferase 7)
- ATG9A (autophagy related 9A)
- GJB5 (gap junction protein beta 5)
- HLTF (helicase like transcription factor)
- SOX11 (SRY-box transcription factor 11)
- WNT7A (Wnt family member 7A)
- ALDH18A1 (aldehyde dehydrogenase 18 family member A1)
- CD81 (CD81 molecule)
- C11ORF48
- CACFD1 (calcium channel flower domain containing 1)
- RAI14 (retinoic acid induced 14)
- CLN3 (CLN3 lysosomal/endosomal transmembrane protein, battenin)
- CTBS (chitobiase)
- ASRGL1 (asparaginase and isoaspartyl peptidase 1)
- APBB2 (amyloid beta precursor protein binding family B member 2)
- CNPY2 (canopy FGF signaling regulator 2)
- HDAC6 (histone deacetylase 6)
- STX1A (syntaxin 1A)
- DBP (D-box binding PAR bZIP transcription factor)
- AKT1 (AKT serine/threonine kinase 1)
- CANT1 (calcium activated nucleotidase 1)
- USP14 (ubiquitin specific peptidase 14)
- TCERG1 (transcription elongation regulator 1)
- TMEM50B (transmembrane protein 50B)
- CNOT6 (CCR4-NOT transcription complex subunit 6)
- PRY (PTPN13 like Y-linked)
- CREB3L1 (cAMP responsive element binding protein 3 like 1)
- SLC27A3 (solute carrier family 27 member 3)
- MAIP1 (matrix AAA peptidase interacting protein 1)
- SYNGR3 (synaptogyrin 3)
- HSD17B11 (hydroxysteroid 17-beta dehydrogenase 11)
- LYRM1 (LYR motif containing 1)
- CCDC144A (coiled-coil domain containing 144A)
- ANKRD12 (ankyrin repeat domain 12)
- POLD4 (DNA polymerase delta 4, accessory subunit)
- ERLIN1 (ER lipid raft associated 1)
- BNC2 (basonuclin zinc finger protein 2)
- CEP76 (centrosomal protein 76)
- SPEN (spen family transcriptional repressor)
- HCG4B (HLA complex group 4B)
- AURKA (aurora kinase A)
- INTS3 (integrator complex subunit 3)
- FERRY3 (FERRY endosomal RAB5 effector complex subunit 3)
- EPS8L2 (EPS8 signaling adaptor L2)
- PTK2B (protein tyrosine kinase 2 beta)
- POP4 (POP4 ribonuclease P/MRP subunit)
- WSB2 (WD repeat and SOCS box containing 2)
- CDHR1 (cadherin related family member 1)
- ARHGAP25 (Rho GTPase activating protein 25)
- AP1M2 (adaptor related protein complex 1 subunit mu 2)
- CASKIN2 (CASK interacting protein 2)

Down-regulated or lower (66):
- ALG8 (ALG8 alpha-1,3-glucosyltransferase)
- IREB2 (iron responsive element binding protein 2)
- ETF1 (eukaryotic translation termination factor 1)
- LHCGR (luteinizing hormone/choriogonadotropin receptor)
- ITPR1 (inositol 1,4,5-trisphosphate receptor type 1)
- CCDC40 (coiled-coil domain 40 molecular ruler complex subunit)
- PPP2R5B (protein phosphatase 2 regulatory subunit B'beta)
- NCR3 (natural cytotoxicity triggering receptor 3)
- EMX1 (empty spiracles homeobox 1)
- CYP51A1 (cytochrome P450 family 51 subfamily A member 1)
- GNAI3 (G protein subunit alpha i3)
- AK2 (adenylate kinase 2)
- RAB3GAP2 (RAB3 GTPase activating non-catalytic protein subunit 2)
- CYCS (cytochrome c, somatic)
- GNB1L (G protein subunit beta 1 like)
- ADAM20 (ADAM metallopeptidase domain 20)
- TRPM3 (transient receptor potential cation channel subfamily M member 3)
- AKR1C1 (aldo-keto reductase family 1 member C1)
- ART3 (ADP-ribosyltransferase 3 (inactive))
- EYA2 (EYA transcriptional coactivator and phosphatase 2)
- HTR3A (5-hydroxytryptamine receptor 3A)
- CLN5 (CLN5 lysosomal BMP synthase)
- PVR (PVR cell adhesion molecule)
- ANAPC5 (anaphase promoting complex subunit 5)
- ZNF821 (zinc finger protein 821)
- EBP (EBP cholestenol delta-isomerase)
- LBP (lipopolysaccharide binding protein)
- NFIB (nuclear factor I B)
- DHRS12 (dehydrogenase/reductase 12)
- BEX4 (brain expressed X-linked 4)
- AP1S1 (adaptor related protein complex 1 subunit sigma 1)
- GABBR2 (gamma-aminobutyric acid type B receptor subunit 2)
- NRG1 (neuregulin 1)
- DOCK9 (dedicator of cytokinesis 9)
- TBC1D16 (TBC1 domain family member 16)
- GRB10 (growth factor receptor bound protein 10)
- DYRK1B (dual specificity tyrosine phosphorylation regulated kinase 1B)
- GTF2E2 (general transcription factor IIE subunit 2)
- GAPDH (glyceraldehyde-3-phosphate dehydrogenase)
- MAMLD1 (mastermind like domain containing 1)
- IGHM (immunoglobulin heavy constant mu)
- ARID5B (AT-rich interaction domain 5B)
- PTPRF (protein tyrosine phosphatase receptor type F)
- CRYZ (crystallin zeta)
- DCP1A (decapping mRNA 1A)
- ZNF83 (zinc finger protein 83)
- MTMR7 (myotubularin related protein 7)
- ASCL1 (achaete-scute family bHLH transcription factor 1)
- ADAMTS7 (ADAM metallopeptidase with thrombospondin type 1 motif 7)
- ECEL1 (endothelin converting enzyme like 1)
- CPN2 (carboxypeptidase N subunit 2)
- COPS8 (COP9 signalosome subunit 8)
- ABHD5 (abhydrolase domain containing 5, lysophosphatidic acid acyltransferase)
- NR4A3 (nuclear receptor subfamily 4 group A member 3)
- C1orf35 (chromosome 1 open reading frame 35)
- SLC29A1 (solute carrier family 29 member 1 (Augustine blood group))
- FGF14 (fibroblast growth factor 14)
- RASA1 (RAS p21 protein activator 1)
- CALU (calumenin)
- PCM1 (pericentriolar material 1)
- IGFBP1 (insulin like growth factor binding protein 1)
- CLINT1 (clathrin interactor 1)
- TNFRSF4 (TNF receptor superfamily member 4)
- NPM1 (nucleophosmin 1)
- MAP2K2 (mitogen-activated protein kinase kinase 2)
- CCDC33 (coiled-coil domain containing 33)
